Organism: Homo sapiens
Source: Enrichr library LINCS L1000 Chem Pert
Set type: genes differentially expressed after treatment with a drug or compound
Resource: https://clue.io/

Up-regulated or higher (235):
ABCA5, ABCA6, ABCF2, ABLIM1, ACO2, ACTN1, ADAMTS7, ADCYAP1, ADRA2A, ADRA2B, ADSL, AK2, AKR1B1, ALDH7A1, ALDOC, AMDHD2, ANGPTL2, ANKRD10, ANKRD17, ANXA4, AOX1, AP2S1, APOC1, APOF, APOOL,
AQP1, ARF3, ARG2, ARHGAP33, ARHGAP35, ARID5B, ARSD, ART1, ASPA, ATAD3A, ATP11A, ATP1A1, ATP1B2, ATP2B1, ATP2B3, ATP2C1, ATP5F1D, ATP6V0E1, ATPAF2, ATXN10, ATXN7L1, BAG4, BAP1, BIN2, BIRC5,
BTD, C11orf71, C1orf116, C6orf62, CA4, CACNG4, CACNG5, CALU, CAPN10, CARMIL1, CASP6, CBX3, CCDC59, CCL18, CCL25, CCND2, CD3G, CD4, CD44, CD47, CD59, CD6, CDC14B, CDC20, CDK10,
CDK11A, CDK13, CDKN1C, CENPF, CEP104, CERS4, CETN1, CHD8, CILP, CKB, CLDN7, CLN8, CNOT4, CNOT9, COPZ2, CRYGB, CRYGC, CSNK2A1, CSTF2T, CXCR5, CYP4A11, CYTH1, DDX17, DDX54, DGCR11,
DMP1, DSG2, DSTN, DUSP5, DYSF, EAPP, ECH1, EGF, EHD2, EI24, EIF1AX, EIF4EBP2, ELF5, EMC7, EN1, EPB41L2, EVL, EZH2, FAIM, FAM149B1, FBXL12, FGF6, FMO2, FNDC4, FRY,
G3BP1, GABRA4, GABRB2, GABRB3, GALNS, GARRE1, GGA2, GIN1, GINS2, GK2, GLP2R, GP2, GPR107, GPR12, GPR22, GUCA1A, GULP1, GYPA, GZMA, H2AC11, H2BC4, HCFC2, HDAC6, HEMK1, HFE,
HGD, HINT1, HLA-C, HNF1A, HNF4A, HNF4G, HNRNPAB, HOMER2, HOPX, HOXD1, HS2ST1, HUNK, HUS1, IFNA2, INKA2, ITPR1, JPT2, KCNF1, KCNK1, KDM3A, KIF20A, KIF5C, KLHDC8A, LAMB4, LAP3,
LILRB3, LMCD1, LMO4, LOXL3, LRPAP1, MATR3, MPC2, MYOZ2, NABP1, NFKBIE, NOS3, NPAS2, NPM1, NPRL3, NR1I2, NUDT7, ODR4, OGFOD3, OGFRL1, OPRM1, OXSR1, P4HA2, PAX8, PGM5, PHKB,
PKP3, PLXND1, PNP, POLR1C, PRCP, PRKAG2, PSMD9, PWP1, RAB3GAP2, RAD50, REG1CP, RNF167, RREB1, SH3BP5, SLC26A1, SLC35A1, SYK, SZRD1, TAF1A, TAF4, TBC1D1, TLCD3A, TMT1A, TNFRSF4, TRIM13,
TRPM3, UBQLN2, UGCG, UTP14A, XBP1, XPNPEP1, ZNF821, ZNF83, ZNF862, ZNF91

Down-regulated or lower (144):
- ACAA1 (acetyl-CoA acyltransferase 1)
- ACTL7A (actin like 7A)
- ADAM23 (ADAM metallopeptidase domain 23)
- ADCY1 (adenylate cyclase 1)
- ADO (2-aminoethanethiol dioxygenase)
- AGGF1 (angiogenic factor with G-patch and FHA domains 1)
- AGPAT2 (1-acylglycerol-3-phosphate O-acyltransferase 2)
- AHNAK (AHNAK nucleoprotein)
- AKAP13 (A-kinase anchoring protein 13)
- ALDH9A1 (aldehyde dehydrogenase 9 family member A1)
- ALDOA (aldolase, fructose-bisphosphate A)
- AMZ2 (archaelysin family metallopeptidase 2)
- ANKRD12 (ankyrin repeat domain 12)
- AOAH (acyloxyacyl hydrolase)
- APOA1 (apolipoprotein A1)
- ARAP2 (ArfGAP with RhoGAP domain, ankyrin repeat and PH domain 2)
- ASB8 (ankyrin repeat and SOCS box containing 8)
- ATF4 (activating transcription factor 4)
- ATF7IP (activating transcription factor 7 interacting protein)
- ATP2A3 (ATPase sarcoplasmic/endoplasmic reticulum Ca2+ transporting 3)
- AURKA (aurora kinase A)
- BABAM2 (BRISC and BRCA1 A complex member 2)
- BRD3OS (BRD3 opposite strand)
- BRD4 (bromodomain containing 4)
- BZW1 (basic leucine zipper and W2 domains 1)
- C2orf68 (chromosome 2 open reading frame 68)
- CACFD1 (calcium channel flower domain containing 1)
- CACNB2 (calcium voltage-gated channel auxiliary subunit beta 2)
- CALR (calreticulin)
- CASC3 (CASC3 exon junction complex subunit)
- CASK (calcium/calmodulin dependent serine protein kinase)
- CASKIN2 (CASK interacting protein 2)
- CCDC85B (coiled-coil domain containing 85B)
- CD4 (CD4 molecule)
- CD74 (CD74 molecule)
- CD81 (CD81 molecule)
- CDC16 (cell division cycle 16)
- CDHR1 (cadherin related family member 1)
- CENPC (centromere protein C)
- CHD3 (chromodomain helicase DNA binding protein 3)
- CHST3 (carbohydrate sulfotransferase 3)
- CLEC1B (C-type lectin domain family 1 member B)
- CLN3 (CLN3 lysosomal/endosomal transmembrane protein, battenin)
- CLTA (clathrin light chain A)
- CLTCL1 (clathrin heavy chain like 1)
- COPB2 (coat protein complex I subunit beta 2)
- COX15 (cytochrome c oxidase assembly factor COX15)
- CRISP3 (cysteine rich secretory protein 3)
- CRK (CRK proto-oncogene, adaptor protein)
- CROCC (ciliary rootlet coiled-coil, rootletin)
- CRTC3 (CREB regulated transcription coactivator 3)
- CRY2 (cryptochrome circadian regulator 2)
- CRYBB1 (crystallin beta B1)
- CSF2RA (colony stimulating factor 2 receptor subunit alpha)
- CTNNA1 (catenin alpha 1)
- CTSE (cathepsin E)
- CUL3 (cullin 3)
- CYP4F11 (cytochrome P450 family 4 subfamily F member 11)
- DBR1 (debranching RNA lariats 1)
- DDX47 (DEAD-box helicase 47)
- DENND3 (DENN domain containing 3)
- DKC1 (dyskerin pseudouridine synthase 1)
- DNAH3 (dynein axonemal heavy chain 3)
- DNAJB1 (DnaJ heat shock protein family (Hsp40) member B1)
- DOC2B (double C2 domain beta)
- DSP (desmoplakin)
- DVL1 (dishevelled segment polarity protein 1)
- EDDM3B (epididymal protein 3B)
- EED (embryonic ectoderm development)
- EGFR (epidermal growth factor receptor)
- ELK4 (ETS transcription factor ELK4)
- ELP5 (elongator acetyltransferase complex subunit 5)
- EML3 (EMAP like 3)
- EP300 (EP300 lysine acetyltransferase)
- ESYT1 (extended synaptotagmin 1)
- ETAA1 (ETAA1 activator of ATR kinase)
- EVA1B (eva-1 homolog B)
- EXT2 (exostosin glycosyltransferase 2)
- FAM135A (family with sequence similarity 135 member A)
- FAM174B (family with sequence similarity 174 member B)
- FAM182B (family with sequence similarity 182 member B)
- FERMT2 (FERM domain containing kindlin 2)
- FKBP1A (FKBP prolyl isomerase 1A)
- FZD9 (frizzled class receptor 9)
- GABRP (gamma-aminobutyric acid type A receptor subunit pi)
- GABRR2 (gamma-aminobutyric acid type A receptor subunit rho2)
- GFPT1 (glutamine--fructose-6-phosphate transaminase 1)
- GRID2 (glutamate ionotropic receptor delta type subunit 2)
- GTF3A (general transcription factor IIIA)
- H2BC8 (H2B clustered histone 8)
- H3C12 (H3 clustered histone 12)
- HDLBP (high density lipoprotein binding protein)
- HFE (homeostatic iron regulator)
- HHLA1 (HHLA1 neighbor of OC90)
- HLF (HLF transcription factor, PAR bZIP family member)
- HLTF (helicase like transcription factor)
- HMG20B (high mobility group 20B)
- HOXA11 (homeobox A11)
- HSD17B12 (hydroxysteroid 17-beta dehydrogenase 12)
- HSPH1 (heat shock protein family H (Hsp110) member 1)
- IGHM (immunoglobulin heavy constant mu)
- INAVA (innate immunity activator)
- INF2 (inverted formin 2)
- ING1 (inhibitor of growth family member 1)
- IQSEC3 (IQ motif and Sec7 domain ArfGEF 3)
- JMJD7 (jumonji domain containing 7)
- KANSL1L (KAT8 regulatory NSL complex subunit 1 like)
- KDELR2 (KDEL endoplasmic reticulum protein retention receptor 2)
- KRT12 (keratin 12)
- LDAH (lipid droplet associated hydrolase)
- LINC01565 (long independently transcribed non-coding RNA 1565)
- MAPKAPK2 (MAPK activated protein kinase 2)
- MELK (maternal embryonic leucine zipper kinase)
- MEST (mesoderm specific transcript)
- NGRN (neugrin, neurite outgrowth associated)
- NOSIP (nitric oxide synthase interacting protein)
- OGT (O-linked N-acetylglucosamine (GlcNAc) transferase)
- PLPP1 (phospholipid phosphatase 1)
- PPID (peptidylprolyl isomerase D)
- PRR5 (proline rich 5)
- PTBP2 (polypyrimidine tract binding protein 2)
- PTK2 (protein tyrosine kinase 2)
- PTK2B (protein tyrosine kinase 2 beta)
- PTPN13 (protein tyrosine phosphatase non-receptor type 13)
- QTMAN (queuosine-tRNA mannosyltransferase)
- RALGDS (ral guanine nucleotide dissociation stimulator)
- RECK (reversion inducing cysteine rich protein with kazal motifs)
- RFX5 (regulatory factor X5)
- RXYLT1 (ribitol xylosyltransferase 1)
- SINHCAF (SIN3-HDAC complex associated factor)
- SLC2A6 (solute carrier family 2 member 6)
- SNHG20 (small nucleolar RNA host gene 20)
- STAT3 (signal transducer and activator of transcription 3)
- STAT5B (signal transducer and activator of transcription 5B)
- TIMM22 (translocase of inner mitochondrial membrane 22)
- TLR4 (toll like receptor 4)
- TMEM258 (transmembrane protein 258)
- TNFAIP8 (TNF alpha induced protein 8)
- USP14 (ubiquitin specific peptidase 14)
- VCAN (versican)
- VPS26C (VPS26 endosomal protein sorting factor C)
- WASHC3 (WASH complex subunit 3)
- ZNF10 (zinc finger protein 10)
- ZNF586 (zinc finger protein 586)

Set: CPC007 A549 6H-emetine hydrochloride-10.0
